Organism: Homo sapiens
Source: Enrichr library LINCS L1000 Chem Pert
Set type: genes differentially expressed after treatment with a drug or compound
Resource: https://clue.io/

Up-regulated or higher (26):
- KCNF1 (potassium voltage-gated channel modifier subfamily F member 1)
- PODXL (podocalyxin like)
- RIMS2 (regulating synaptic membrane exocytosis 2)
- SLC30A10 (solute carrier family 30 member 10)
- SRC (SRC proto-oncogene, non-receptor tyrosine kinase)
- SERPINB3 (serpin family B member 3)
- ERC2 (ELKS/RAB6-interacting/CAST family member 2)
- SLC38A7 (solute carrier family 38 member 7)
- POLR3F (RNA polymerase III subunit F)
- SLC38A6 (solute carrier family 38 member 6)
- PLXNB1 (plexin B1)
- RFX1 (regulatory factor X1)
- NOL7 (nucleolar protein 7)
- UTP25 (UTP25 small subunit processome component)
- PRX (periaxin)
- PLXDC1 (plexin domain containing 1)
- NQO2 (N-ribosyldihydronicotinamide:quinone dehydrogenase 2)
- POP5 (POP5 ribonuclease P/MRP subunit)
- SLC35E2A (solute carrier family 35 member E2A (pseudogene))
- COCH (cochlin)
- SPINK2 (serine peptidase inhibitor Kazal type 2)
- RNASEH2A (ribonuclease H2 subunit A)
- SRGN (serglycin)
- SOD2 (superoxide dismutase 2)
- SQLE (squalene epoxidase)
- SRPK3 (SRSF protein kinase 3)

Down-regulated or lower (19):
ADAM17 ATP2B1 CACNB1 CASP5 CCL18 COPZ1 CYP4A11 DLEC1 DUSP4 FBXO9 GRM2 IL17RC JADE2 MRPS16 NUP133 RBM15B TATDN2 VAMP1 ZNF451

Gene list: CPC020 PC3 24H-nafcillin sodium salt monohydrate-10.0
